Gene set: Isoproterenol
Species: Homo sapiens
Database: Harmonizome dataset DeepCoverMOA Drug Mechanisms of Action
Link: https://pubchem.ncbi.nlm.nih.gov/compound/3779
Set type: drug perturbation
Association: gene-small molecule associations by differential expression of gene following small molecule perturbation
Measurement: protein expression by mass spectrometry

High expression (100):
- RNPEPL1 (arginyl aminopeptidase like 1)
- PCMTD2 (protein-L-isoaspartate (D-aspartate) O-methyltransferase domain containing 2)
- CGNL1 (cingulin like 1)
- ZMAT5 (zinc finger matrin-type 5)
- SLC39A8 (solute carrier family 39 member 8)
- KLHL15 (kelch like family member 15)
- RNFT2 (ring finger protein, transmembrane 2)
- ACTBL2 (actin beta like 2)
- SREBF2 (sterol regulatory element binding transcription factor 2)
- CNTNAP1 (contactin associated protein 1)
- MON1B (MON1 vesicular trafficking associated B)
- ATF6B (activating transcription factor 6 beta)
- CCT6B (chaperonin containing TCP1 subunit 6B)
- FOXRED2 (FAD dependent oxidoreductase domain containing 2)
- PDP2 (pyruvate dehydrogenase phosphatase catalytic subunit 2)
- LSM5 (LSM5 homolog, U6 small nuclear RNA and mRNA degradation associated)
- LIPT1 (lipoyltransferase 1)
- ABCD4 (ATP binding cassette subfamily D member 4)
- NOLC1 (nucleolar and coiled-body phosphoprotein 1)
- REV1 (REV1 DNA directed polymerase)
- MR1 (major histocompatibility complex, class I-related)
- RAB26 (RAB26, member RAS oncogene family)
- PGS1 (phosphatidylglycerophosphate synthase 1)
- SOCS2 (suppressor of cytokine signaling 2)
- SLC35B1 (solute carrier family 35 member B1)
- ZNF525 (zinc finger protein 525)
- TBC1D32 (TBC1 domain family member 32)
- OIP5 (Opa interacting protein 5)
- RTN1 (reticulon 1)
- CDC25A (cell division cycle 25A)
- NCBP2AS2 (NCBP2 antisense 2 (head to head))
- SNX21 (sorting nexin family member 21)
- KCTD13 (potassium channel tetramerization domain containing 13)
- TMEM39B (transmembrane protein 39B)
- PRKCQ (protein kinase C theta)
- PITPNM2 (phosphatidylinositol transfer protein membrane associated 2)
- SYDE1 (synapse defective Rho GTPase activating protein 1)
- GLCCI1 (glucocorticoid induced 1)
- F3 (coagulation factor III, tissue factor)
- ISCA2 (iron-sulfur cluster assembly 2)
- UBE2W (ubiquitin conjugating enzyme E2 W)
- ACVR1 (activin A receptor type 1)
- ARL6IP4 (ARF like GTPase 6 interacting protein 4)
- UBE2Q2 (ubiquitin conjugating enzyme E2 Q2)
- RIBC2 (RIB43A domain with coiled-coils 2)
- CDK14 (cyclin dependent kinase 14)
- FANCF (FA complementation group F)
- STIL (STIL centriolar assembly protein)
- OGG1 (8-oxoguanine DNA glycosylase)
- RPP25 (ribonuclease P/MRP subunit p25)
- BNIP2 (BCL2 interacting protein 2)
- AFG1L (AFG1 like ATPase)
- TOR2A (torsin family 2 member A)
- GABPB2 (GA binding protein transcription factor subunit beta 2)
- FAAP100 (FA core complex associated protein 100)
- CDX2 (caudal type homeobox 2)
- MAP2K5 (mitogen-activated protein kinase kinase 5)
- IQCJ-SCHIP1 (IQCJ-SCHIP1 readthrough)
- DPY19L2 (dpy-19 like 2)
- NECTIN1 (nectin cell adhesion molecule 1)
- ATG4C (autophagy related 4C cysteine peptidase)
- ZNF451 (zinc finger protein 451)
- PLEKHH2 (pleckstrin homology, MyTH4 and FERM domain containing H2)
- NAGPA (N-acetylglucosamine-1-phosphodiester alpha-N-acetylglucosaminidase)
- MTERF2 (mitochondrial transcription termination factor 2)
- ANTKMT (adenine nucleotide translocase lysine methyltransferase)
- FAAP24 (FA core complex associated protein 24)
- SLC35B3 (solute carrier family 35 member B3)
- CACNB3 (calcium voltage-gated channel auxiliary subunit beta 3)
- SET (SET nuclear proto-oncogene)
- WHAMM (WASP homolog associated with actin, golgi membranes and microtubules)
- ZNF302 (zinc finger protein 302)
- ABRACL (ABRA C-terminal like)
- IER5L (immediate early response 5 like)
- SLC44A2 (solute carrier family 44 member 2 (CTL2 blood group))
- ESAM (endothelial cell adhesion molecule)
- PPT1 (palmitoyl-protein thioesterase 1)
- TMEM222 (transmembrane protein 222)
- DYRK2 (dual specificity tyrosine phosphorylation regulated kinase 2)
- BRD8 (bromodomain containing 8)
- CSTPP1 (centriolar satellite-associated tubulin polyglutamylase complex regulator 1)
- GPCPD1 (glycerophosphocholine phosphodiesterase 1)
- PTDSS1 (phosphatidylserine synthase 1)
- E2F8 (E2F transcription factor 8)
- PLAAT3 (phospholipase A and acyltransferase 3)
- PEX7 (peroxisomal biogenesis factor 7)
- RNF41 (ring finger protein 41)
- ZFYVE26 (zinc finger FYVE-type containing 26)
- PPP1R15B (protein phosphatase 1 regulatory subunit 15B)
- MAP3K6 (mitogen-activated protein kinase kinase kinase 6)
- ZFAND2B (zinc finger AN1-type containing 2B)
- ITGB1BP1 (integrin subunit beta 1 binding protein 1)
- FERRY3 (FERRY endosomal RAB5 effector complex subunit 3)
- FGF2 (fibroblast growth factor 2)
- HNRNPU (heterogeneous nuclear ribonucleoprotein U)
- ELF2 (E74 like ETS transcription factor 2)
- FANCC (FA complementation group C)
- LYSMD2 (LysM domain containing 2)
- KIAA0825 (KIAA0825)
- BMPR2 (bone morphogenetic protein receptor type 2)

Low expression (99):
DISP1 STAB1 TSPAN3 HMCN1 BCO2 FN1 TPM1 FGB CYP1A1 ZNF646 MXRA7 ITM2B PAQR7 FRS2 BLOC1S5 AZGP1 ZKSCAN3 ATL1 UGCG HBA1 FGFBP1 CLTA KPTN ORMDL1 CD63
ATF3 NDFIP1 TIMM8A CNTRL PLD1 ALPK3 F10 SLC38A7 CES2 NBR1 VAV1 TSEN15 IFNGR1 PFDN4 PIP5K1C BRMS1L TPM2 EIF3C IMMP2L ARL4D PLA2G6 RAB17 PPP1R2 PGPEP1 BBS9
XBP1 CD320 CDC42EP3 FTL PTMA MT-ND4 LYST TENT5A NCOA4 SHC4 HAL ZNF511 TTLL4 BORCS7 ZNF658 NNT MYO18B ACY1 TUSC2 CRELD2 GRAMD2B PLPP2 FAAH IQCE FURIN
FBXO33 B4GALT5 RABEP2 ABTB1 ZNF721 PEA15 YPEL5 GUCD1 HYPK FKTN NFKBIB PPARG RAET1G KLF10 B3GNT3 PRNP ATP5PF LEPROTL1 HACE1 KLHL24 TPM4 CTSL PTMS TGFB1I1
